Organism: Homo sapiens
Source: Harmonizome dataset Tahoe Therapeutics Tahoe 100M Perturbation Atlas
Set type: drug perturbation
Association: gene-drug perturbation associations by differential expression of gene following drug perturbation
Measurement: gene expression by RNA-seq

Increased expression (100):
EGFR, HSP90AA1, SLTM, CXCL8, ARIH1, ENO1, LDHA, STC1, CEACAM5, CPE, FTH1, GPRC5A, FAM13A, RPS3, PITPNC1, HSP90AB1, RPS12, SEMA3C, CEMIP, PTMA, AREG, EIF2AK2, CALM1, ANKRD12, RPS17,
HIVEP2, EGR1, HYOU1, IFI6, NFKBIA, MT2A, RPL37A, SLC25A37, RPS8, MCL1, NR3C1, SP100, HSP90B1, ELL2, RNF213, BACE2, B2M, PKM, HILPDA, DDIT4, SAMD4A, AKAP9, RPL17-C18orf32, EYA2, HSPD1,
NSUN6, BZW1, ZC3HAV1, GULP1, FNDC3A, NFKB1, ANGPTL4, SLK, KMT2E, RPLP0, RPS25, NAP1L1, PMP22, FOS, ITSN2, RPL37, TNFAIP3, PDIA3, RPL30, ABTB2, STAT1, BNIP3L, PYGL, YBX3, FOSB,
CEACAM6, DTNA, TMEM45B, RPS2, LOC102724023, HOMER1, MAP3K13, ERRFI1, IFI44L, NR4A2, RPS7, PLOD2, RNASEH2A, CAV2, PPP1R15A, ATP1B1, S100P, EIF5B, CST3, CD163L1, MXI1, NR4A3, TPI1, CAPZA2, PA2G4

Decreased expression (100):
- TXNRD1 (thioredoxin reductase 1)
- ASPH (aspartate beta-hydroxylase)
- PTPRM (protein tyrosine phosphatase receptor type M)
- LAMC2 (laminin subunit gamma 2)
- THSD4 (thrombospondin type 1 domain containing 4)
- ERO1A (endoplasmic reticulum oxidoreductase 1 alpha)
- AHNAK (AHNAK nucleoprotein)
- SLC7A11 (solute carrier family 7 member 11)
- OSMR (oncostatin M receptor)
- H1-0 (H1.0 linker histone)
- NDRG1 (N-myc downstream regulated 1)
- TBC1D22A (TBC1 domain family member 22A)
- HSPA5 (heat shock protein family A (Hsp70) member 5)
- NAMPT (nicotinamide phosphoribosyltransferase)
- NABP1 (nucleic acid binding protein 1)
- ACTG1 (actin gamma 1)
- GCLC (glutamate-cysteine ligase catalytic subunit)
- GAPDH (glyceraldehyde-3-phosphate dehydrogenase)
- GSK3B (glycogen synthase kinase 3 beta)
- DDX17 (DEAD-box helicase 17)
- LAMA4 (laminin subunit alpha 4)
- VCL (vinculin)
- IGFBP3 (insulin like growth factor binding protein 3)
- CAV1 (caveolin 1)
- UBC (ubiquitin C)
- SCEL (sciellin)
- PDLIM5 (PDZ and LIM domain 5)
- PATJ (PATJ crumbs cell polarity complex component)
- TAS2R14 (taste 2 receptor member 14)
- RICTOR (RPTOR independent companion of MTOR complex 2)
- ITGB1 (integrin subunit beta 1)
- EIF1 (eukaryotic translation initiation factor 1)
- KRT8 (keratin 8)
- BIRC6 (baculoviral IAP repeat containing 6)
- ZC3H11A (zinc finger CCCH-type containing 11A)
- LRP1B (LDL receptor related protein 1B)
- SHANK2 (SH3 and multiple ankyrin repeat domains 2)
- BRWD1 (bromodomain and WD repeat domain containing 1)
- CANX (calnexin)
- DDX5 (DEAD-box helicase 5)
- PTGS2 (prostaglandin-endoperoxide synthase 2)
- AKR1C1 (aldo-keto reductase family 1 member C1)
- NDE1 (nudE neurodevelopment protein 1)
- PHLDB2 (pleckstrin homology like domain family B member 2)
- AGAP1 (ArfGAP with GTPase domain, ankyrin repeat and PH domain 1)
- ANXA2 (annexin A2)
- BRWD3 (bromodomain and WD repeat domain containing 3)
- EFNA5 (ephrin A5)
- RIMS2 (regulating synaptic membrane exocytosis 2)
- NF1 (neurofibromin 1)
- TMTC2 (transmembrane O-mannosyltransferase targeting cadherins 2)
- LPP (LIM domain containing preferred translocation partner in lipoma)
- UGGT2 (UDP-glucose glycoprotein glucosyltransferase 2)
- ARHGAP32 (Rho GTPase activating protein 32)
- PPFIA1 (PPFI scaffold protein A1)
- ASH1L (ASH1 like histone lysine methyltransferase)
- MAML3 (mastermind like transcriptional coactivator 3)
- RBM39 (RNA binding motif protein 39)
- ZMYM2 (zinc finger MYM-type containing 2)
- CAMTA1 (calmodulin binding transcription activator 1)
- FBXO11 (F-box protein 11)
- GM2A (ganglioside GM2 activator)
- NHS (NHS actin remodeling regulator)
- TNS3 (tensin 3)
- FLNB (filamin B)
- UGDH (UDP-glucose 6-dehydrogenase)
- KDM3A (lysine demethylase 3A)
- ZFAND6 (zinc finger AN1-type containing 6)
- BRIP1 (BRCA1 interacting DNA helicase 1)
- KMT2A (lysine methyltransferase 2A)
- TRAPPC9 (trafficking protein particle complex subunit 9)
- CCNL1 (cyclin L1)
- MGST1 (microsomal glutathione S-transferase 1)
- RBPJ (recombination signal binding protein for immunoglobulin kappa J region)
- PGK1 (phosphoglycerate kinase 1)
- SEMA4B (semaphorin 4B)
- HDLBP (high density lipoprotein binding protein)
- FER (FER tyrosine kinase)
- FRYL (FRY like transcription coactivator)
- ARHGEF12 (Rho guanine nucleotide exchange factor 12)
- MKI67 (marker of proliferation Ki-67)
- KCMF1 (potassium channel modulatory factor 1)
- WSB1 (WD repeat and SOCS box containing 1)
- BBX (BBX high mobility group box domain containing)
- GCLM (glutamate-cysteine ligase modifier subunit)
- ANKLE2 (ankyrin repeat and LEM domain containing 2)
- ANKRD10 (ankyrin repeat domain 10)
- IGF1R (insulin like growth factor 1 receptor)
- ZMYND8 (zinc finger MYND-type containing 8)
- NPTN (neuroplastin)
- PTPN12 (protein tyrosine phosphatase non-receptor type 12)
- NPAS2 (neuronal PAS domain protein 2)
- PPP6R3 (protein phosphatase 6 regulatory subunit 3)
- KRT7 (keratin 7)
- ARFGEF2 (ARF guanine nucleotide exchange factor 2)
- SBF2 (SET binding factor 2)
- UBR5 (ubiquitin protein ligase E3 component n-recognin 5)
- SRGAP1 (SLIT-ROBO Rho GTPase activating protein 1)
- SHTN1 (shootin 1)
- LMO7 (LIM domain 7)

Set: Everolimus_NCI-H1573
Everolimus perturbation in NCI-H1573 cell line (Tahoe Therapeutics)
